UBE2Q1
Homo sapiens, CM4AI KOLF21J CRISPRi Gene Perturbation Atlas, Harmonizome

Up-regulated genes (178):
ABCA13, ACSL5, ACTL8, ADGRG3, ADGRG7, ALDOB, AMBP, ANKRD55, ANKRD61, ASAP2, ASTN2, ATP10B, BATF2, BFSP2, BHLHA9, BUB1B, C11orf16, C12orf76, C1orf122, CA1, CA4, CACNG1, CALD1, CARD9, CCDC121,
CCDC177, CCL19, CD80, CD8B, CDHR4, CDK6, CENPN, CFAP299, CFAP53, CHL1, CHRNB4, CLDN22, CLEC4A, CLEC6A, COMMD6, CPLX1, CREG1, CRYBA1, CTSS, CXCR6, CYP26A1, CYP3A4, CYP4B1, DAB1, DAW1,
DCST1, DDX59, DMAC2, DNAAF6, DNAJC10, EPX, EVPL, FAM240A, FCGR3B, FER1L6, FGF10, FOXA2, FOXP1, GABRA1, GABRR3, GALR3, GNGT2, GON4L, GPCPD1, GPR26, GPRC5A, GSC, GUCY2F, H2BW2, H4C1,
HAL, HES2, HRG, HTR6, ICAM5, IL1R1, INO80B, KCND3, KCNK3, KCNMB1, KIAA2012, KLHL33, KLHL35, KLK14, KLRF2, LCT, LGALS9, LOC107986837, LOC122526780, LOC124902436, LY6G6D, LYL1, MADCAM1, MAEL, MAGED4,
MMP10, MROH1, MRPL46, MST1R, MTARC2, MTUS2, MUC15, MYL3, NPAP1, NQO1, OLFML2B, OR1L6, OR2J3, OR51M1, OR6B1, PABPC1L2B, PADI4, PAPOLA, PATE3, PCDHB4, PCLO, PFDN1, PFKFB1, PHC3, PI16,
PIWIL3, PLEKHS1, PLPP4, PRSS55, PSKH2, PSTPIP1, PTGIR, R3HDML, RAD51AP2, RHCE, ROM1, RSRP1, SERPINB2, SERPINE1, SIM1, SLC16A8, SLC22A14, SLC25A16, SLC34A2, SNTN, SP7, SPAAR, SPAM1, SPDEF, SPINK6,
SPINT1, STMND1, STRC, TAL2, TANC2, TAS2R13, TAS2R5, TBC1D3L, TEX19, TLCD3A, TMEM62, TMEM91, TMIGD3, TNFSF12, TPRX1, TRIM42, TTBK1, UBQLNL, UPB1, USP47, USP50, WFDC11, WIPF3, XKR9, ZAR1,
ZFP62, ZMYND10, ZNF804A
